Compound: ouabain
Species: Homo sapiens
Database: DSigDB
Evidence: expression signature from Connectivity Map microarrays

Down in HL60 cells (548):
AASDHPPT ABHD10 ACTR10 ADAT1 ADH5 ADM ADO ADORA2B ADPRM ADSL ADSS2 AGGF1 AIMP2 AKAP11 AKIP1 AMZ2 ANGEL2 ANKRD46 ANXA4 AP5M1 APEX1 APPBP2 APPL1 ARHGAP1 ARHGAP11A
ARHGEF6 ARMC8 ARMCX5 ASF1A ASH2L ATG4A ATIC ATMIN BBS10 BBX BCL11A BHLHE40 BLMH BMP2K BMPR1A BRCA1 BRCA2 BRD3OS C11orf21 C2CD5 C6orf120 CACNA2D3 CALHM2 CAMSAP1 CBR1
CBY1 CCDC51 CCL2 CCNA1 CCNE2 CCR2 CCZ1 CCZ1B CD14 CD300A CD33 CD58 CD9 CDC123 CDK4 CDK8 CDKN2C CDT1 CEBPA CEBPE CEP68 CES2 CETN3 CHAC1 CHST12
CITED2 CLCN3 CMAS CNPY2 COG2 COG8 COMMD3 COX20 CPOX CPT2 CREBL2 CRYBB2 CRYBB2P1 CRYBG3 CSTF2T CTC-338M12.4 CTH CUL5 CUTC CWF19L1 CYREN CYTH4 CZIB DAG1 DARS2
DCLRE1A DCPS DCUN1D4 DDIT4 DDX28 DDX50 DERA DET1 DHRS1 DICER1 DIMT1 DKK2 DNAAF2 DNAJA3 DNAJC17 DPH5 DUSP11 DUSP6 DUSP7 DYNLT1 EAF2 EFL1 EIF2B3 EIF2S1 EIF2S3
EIF3A EIF4ENIF1 ELK3 EMC2 ENC1 ENOSF1 EPS15 ERI2 ERLIN1 EVI2A EXOSC2 EXOSC4 EXOSC7 F8A1 F8A2 F8A3 FADD FAM47E FAM47E-STBD1 FANCE FANCF FANCL FAR2 FARSA FBXL14
FBXO16 FBXO9 FBXW2 FEM1B FH FKTN FLI1 FPGT FRAT1 FUT4 FYN GATD3 GCOM1 GEMIN2 GEMIN4 GEMIN6 GFI1 GIMAP6 GIN1 GLIPR1 GLRX GLRX2 GLRX3 GLT8D1 GLUL
GOLGA5 GORASP2 GPSM2 GRSF1 GTF2E1 GYG1 HDHD5 HEATR3 HERC5 HGH1 HHEX HILPDA HIRIP3 HK2 HLTF HMGN4 HMMR HPF1 HPS6 HS2ST1 HSPA8 HTRA2 IDH1 IFI16 IFT25
IKZF1 IMPACT INAVA INPP1 INSIG2 INTS5 IRAK3 ITGA4 IVNS1ABP JRKL KANK2 KATNBL1 KBTBD11 KCTD12 KDM5B KEAP1 KHNYN KIAA0485 KIFAP3 KIFBP KLHL9 KNOP1 KRCC1 KRIT1 LANCL1
LCMT2 LDAH LIAS LINC00339 LOC100505991 LOC100506403 LOC81691 LONRF1 LRRC8D LTB LXN LYSET MAD1L1 MAK16 MAN1A2 MAPKAPK3 MARCHF8 MAT2A MBD4 MED7 METAP2 METTL1 METTL13 METTL3 MGAT1
MGAT4B MIA3 MIEF1 MINPP1 MIR1236 MIR124-1 MIR124-1HG MIS18A MKKS MLH1 MLX MLYCD MOCS2 MRPL15 MRPL17 MRPL34 MRPL57 MRPL58 MRPS12 MRPS2 MRPS30 MRPS31 MRS2 MSH2 MSH6
MSL1 MSRB1 MT1E MTFR1 MTMR4 MXI1 MYB MYC N4BP2L2 NAE1 NAGK NCF2 NCF4 NCK1 NELFE NETO2 NFE2 NFX1 NIF3L1 NIPA2 NKAPD1 NLE1 NMD3 NMI NMRK1
NOL12 NOL7 NONO NOP16 NOTCH2 NR2F2 NRP1 NSMCE4A NSUN5 NSUN5P1 NSUN5P2 NT5C1B-RDH14 NTAQ1 NTSR1 NUDT6 NUP37 NUP98 OIP5 ORAI3 ORC5 OXLD1 OXSM PAAF1 PAFAH1B1 PAGR1
PAICS PAIP1 PALB2 PALM2AKAP2 PCMTD2 PDCD2 PDCD5 PDE3B PDF PDGFA PDSS1 PDZD8 PECAM1 PELO PER2 PES1 PEX1 PEX11B PEX3 PGM3 PGRMC2 PICALM PIGC PIGV PKD2
PLEKHO1 PLIN2 PNMA1 POGK POGLUT1 POGLUT2 POLDIP2 POLI POLR1G POLR2M POP1 POP5 PPP1R3D PRDM4 PREP PRIM1 PRKD3 PRMT5 PRORP PRR3 PRUNE1 PSMD4 PSME4 PSMG1 PTCH1
PWP1 RAB2A RABIF RAC2 RAD17 RAD51C RAN RANBP2 RDH14 REST RETREG2 RFC2 RFC3 RGS1 RGS10 RGS13 RGS16 RHOQ RIOK2 RIOX2 RMND1 RMND5B RNF144A RNFT1 RPP40
RPUSD2 RRM2 RRP7A RRS1 RSAD1 RUNX1 RWDD2B S100PBP SAMM50 SCO2 SEPHS1 SERPINB1 SERPINB10 SH3GLB1 SKP2 SLA SLC1A5 SLC25A32 SLC26A2 SLC2A14 SLC2A3 SLC2A5 SLC30A1 SLC35A5 SLC37A4
SLC43A3 SLC5A3 SLK SMAD1 SMIM8 SNHG17 SNORD14C SNORD14D SNX17 SNX4 SOX4 SP110 SPC25 SPDL1 SRSF3 SRSF7 SSH1 ST6GAL1 STAMBP STARD7 STBD1 STX7 SWAP70 SYNCRIP SYNE3
SYNJ2 TARBP1 TARP TASOR TBC1D30 TBC1D3P1-DHX40P1 TBC1D9 TEFM TERF1 TFB1M TGDS THAP11 THAP4 THEMIS2 TIA1 TIMM23 TIMM23B TIMM9 TLCD3A TM2D3 TMA16 TMEM168 TMEM186 TMEM243 TMEM43
TMPO TNF TNFAIP1 TNFRSF21 TOM1L1 TOMM70 TPBG TPRKB TRAC TRAF3IP2 TRAF3IP3 TRAJ17 TRAK2 TRAV20 TRGC2 TRIB2 TRIB3 TRIM14 TRIM27 TRIM8 TRMT1L TRNAU1AP TSEN2 TSPYL4 TST
TTC31 U2SURP UBA5 UBL3 UBR7 UBXN4 UFL1 UMPS URB2 URI1 USP1 USP9X UTP14A UTP25 UTP6 VEZF1 WDR3 WDR43 WDR5B WNK1 WTAP XPA XRCC1 YME1L1 ZBED5
ZBTB14 ZBTB24 ZC3H14 ZDHHC4 ZFAND1 ZFP36L2 ZNF23 ZNF277 ZNF302 ZNF318 ZNF395 ZNF45 ZNF500 ZNF529 ZNF573 ZNF587B ZNF589 ZNF623 ZNF7 ZNHIT3 ZSCAN32 ZW10 ZYX

Up in HL60 cells (379):
ABAT, ACBD3, ACTG1P4, ADNP2, AGPAT4, AKAP10, AKAP8L, AMD1, AMMECR1, AMY1A, AMY1B, AMY1C, AMY2A, AMY2B, ANKRD11, ANKRD28, ANP32E, AP1G1, AP3D1, AQP9, AREG, ARHGAP26, ARID5B, ARIH1, ARK2N,
ARL4A, ARPC4-TTLL3, ARPP19, ATF3, ATF7IP, ATP1B1, ATP6V0E1, ATP6V1G2-DDX39B, ATRX, AVPI1, BAG3, BCL3, BCLAF1, BIRC3, BPTF, BRD2, BRD4, BTBD18, BTG2, BTN2A1, C21orf91, CASP1, CASP4, CBX4, CBX5,
CCDC88C, CCL20, CCL4, CCNL2, CCNT1, CD2BP2, CD83, CDKN2AIP, CELF1, CEP152, CEP350, CEP43, CGGBP1, CHD4, CHD8, CHKB-CPT1B, CHTOP, CKS2, CLEC11A, CLEC4A, CLK1, CLK4, CNOT4, COPE, CPT1B,
CREB1, CREM, CRK, CSPP1, CTSK, CXCL2, CXCL3, CXCL8, CYLD, DCAF15, DCP1A, DDX39B, DDX3X, DIDO1, DMXL2, DPP8, DR1, DUSP2, DYNC1LI2, EED, EFNB2, EGR1, EGR3, ELF1, ELOA,
ERO1B, ETF1, ETNK1, ETS2, FAF2, FAM193B, FAM53C, FBXW7, FCAR, FLCN, FOS, FOSB, FOSL2, G0S2, GABARAPL1, GABARAPL3, GABPB1, GADD45B, GCH1, GEM, GLA, GMEB2, GOLT1B, GON4L, GPATCH2,
GRB10, GSK3B, GUSBP3, GUSBP9, HBEGF, HBP1, HBS1L, HIC2, HIVEP1, HMGXB4, HNRNPA1, HNRNPD, HOXA5, HTT, HUS1, ID2, ID2B, IL1A, IL1B, IL23A, INSIG1, INTS6, IP6K2, ITCH, JUN,
JUNB, KANSL1L, KAT6A, KDM2A, KDM4C, KDM5A, KDM6A, KDM6B, KHDRBS1, KIF18A, KLHL24, KMT2A, KPNA4, KRT10, KYNU, LDLR, LINC00921, LOC100127972, LOC100129518, LOC100130872, LOC100653061, LOC100996792, LOC441155, LONRF3, LPAR2,
LRIG2, LRP5L, LRRC37A3, MAFF, MAP2K3, MAP3K8, MARCHF3, MARCKS, MARS1, MBD4, MED1, MIS18BP1, MKI67, MTF1, MTF2, N4BP2L2, NAB1, NACA, NCOA3, NDUFB8, NEU1, NFAT5, NFKB1, NFKB2, NFKBIA,
NFKBIE, NFYA, NGLY1, NR4A1, NR4A2, NR4A3, NUMA1, NUP58, NXF1, OGA, OLR1, OVGP1, PABPN1, PAFAH1B1, PAK4, PANK3, PANK4, PAPOLA, PCBP2, PDE4B, PDS5B, PER1, PHACTR1, PIAS1, PKD1P1,
PKN2, PLAUR, PMAIP1, PNISR, POMZP3, POU2F1, PPM1E, PPP1R12A, PPP1R15A, PRDM10, PRDM2, PRG2, PRRC2C, PSEN1, PSPC1, PTGS2, PTX3, PUM1, RAB14, RAB1B, RALA, RBBP5, RBBP6, RBM15, RBM25,
RBM3, RBM4, RBM5, REL, RELB, RGPD3, RGPD4, RGPD5, RGPD6, RGPD8, RIT1, RND1, RPA4, RPGR, RPL17, RPL17-C18orf32, RSF1, RSRC2, RSRP1, RYBP, S100A12, SAFB2, SAMSN1, SAT1, SDC4,
SDF2, SEC14L1, SEC24A, SEC62, SETX, SFPQ, SFSWAP, SGK1, SIK3, SKIL, SLC25A44, SLC39A4, SLX1A-SULT1A3, SLX1B-SULT1A4, SMARCA4, SMARCC1, SMC4, SMG5, SMIM7, SMURF1, SNORD58A, SNORD58B, SNORD58C, SNORD84, SNX16,
SOD2, SON, SOS1, SPAG9, SPON2, SPRY4, SQSTM1, SRRM1, SRRM2, STAM, STK17B, STRN4, SUGP2, SULT1A1, SULT1A3, SULT1A4, TAF1A, TAF1D, TAF9B, TAOK1, TAS2R10, TCF25, TCOF1, TDG, TERT,
THAP1, THBS1, THUMPD2, TIPARP, TM2D1, TMEM87A, TNFAIP3, TNFAIP6, TNFRSF10B, TOB2, TOP1, TRAF3, TRAK1, TRAPPC10, TRIM38, TRIP11, TSC22D2, TTLL3, TUBB2A, TUFT1, TWF1, TXNIP, TXNL4B, UBAP1, UBXN7,
USP15, USP36, VCPIP1, WASL, WIPF2, XPO4, YRDC, ZBTB11, ZBTB17, ZBTB40, ZBTB43, ZC3H11A, ZC3H12A, ZFAND5, ZMYM2, ZNF143, ZNF230, ZNF263, ZNF267, ZNF277, ZNF281, ZNF324, ZNF335, ZNF430, ZNF432,
ZNF451, ZNF609, ZNF654, ZP3

Down in MCF7 cells (486):
ABHD10, ACP6, ADAT1, ADO, AGGF1, ALAS1, AMACR, AMIGO2, ANGEL2, ANKEF1, ANKRD36B, ANKRD46, ANKRD6, APAF1, APBB2, ARMC8, ARMCX1, ARMCX5, ASB13, ASF1A, ATMIN, AURKAP1, B3GNT2, BBX, BRCA1,
BRD3OS, BRINP3, BRMS1, C17orf75, C1QTNF3, C1QTNF3-AMACR, C2CD5, C6orf120, C7orf25, C9orf78, CAMSAP1, CAMSAP2, CANT1, CARD10, CARD8, CARS1, CASP8, CBR3, CBR4, CCDC90B, CCNA2, CCNE2, CCNF, CDC123, CDC16,
CDC7, CDKN2C, CDV3, CENPI, CEP63, CEP68, CEP83, CES2, CETN3, CLCN3, CNPY2, COG2, CPOX, CPT2, CRNKL1, CRYZL1, CSK, CSRNP2, CTNND1, CUL5, CUTC, CYREN, DCLRE1A, DDIT4, DDX28,
DDX50, DENND10, DENND10P1, DENND2D, DET1, DIP2C, DNAAF2, DNAJA3, DNAJB1, DNMT3B, DOLK, DSCC1, DTWD1, DUS2, ECI2, EEF2KMT, EFL1, EGR3, EIF2B3, EIF3A, EIF3M, EIF4ENIF1, EIF5, ELF3, ELK3,
ELL3, ELOA, ELP1, EMC2, ENOX2, EOLA1, EOLA2, EPS15L1, ERCC6L, ERI2, ERLIN1, ESS2, EXOSC7, F8A1, F8A2, F8A3, FADD, FAM86B1, FAM86B2, FAM86C1P, FAM86DP, FAM86FP, FANCF, FANCG, FANCL,
FASTKD3, FBXL4, FBXO38, FBXO9, FBXW2, FEM1B, FHOD1, FJX1, FLAD1, FPGT, FUT8, FYCO1, GCA, GEMIN2, GEMIN4, GEMIN6, GLRX2, GOLGA1, GOLGA5, GOLGA6L10, GOLGA6L3P, GOLGA6L4, GOLGA6L5P, GOLGA6L9, GPALPP1,
GRSF1, GTF2E1, GTF2H2, GYG1, HEATR6, HIBCH, HIRIP3, HMGN4, HNRNPDL, HOXB7, HOXC6, HPF1, HPS6, HSPA1A, HSPA1B, HSPA8, ICE2, IDH1, IFRD1, IFT38, IMPACT, INTS3, IRX4, IVNS1ABP, JADE2,
JAK2, JRKL, KANK1, KANK2, KHNYN, KIF11, KIF16B, KLHL20, KLHL23, KNOP1, KRCC1, KRIT1, LARP4B, LARP7, LCMT1, LCMT2, LGR4, LIAS, LIPT1, LOC100287590, LOC100996724, LOC100996761, LOC81691, LRP8, LRRC8D,
MACF1, MAGEH1, MAGI1, MAK16, MAP3K7, MAP7D3, MAPKAPK5-AS1, MARCHF6, MAT2A, MAX, MBD4, MCM3AP-AS1, MCMBP, MEAK7, MED7, MEN1, METTL1, METTL13, METTL3, METTL5, MGAT4B, MID1, MIEF1, MIR1236, MKKS,
MLH3, MOCS2, MORC2, MPHOSPH8, MPPED2, MREG, MROH7, MROH7-TTC4, MRPL39, MRPL46, MRPL58, MRPS31, MRS2, MTCL2, MTIF2, MTMR4, MTR, MYB, MYBL1, NAMPT, NAP1L2, NAT1, NBN, NBPF1, NEDD9,
NEK3, NELFE, NFX1, NKAPD1, NLE1, NMI, NOL12, NOL3, NOL8, NOP14, NSMCE4A, NSUN5, NT5C1B-RDH14, NTAQ1, NUFIP1, NUP98, ORC3, ORC5, OSBPL1A, OXLD1, OXSM, PAAF1, PAFAH1B1, PAGR1, PAIP1,
PAK1IP1, PALB2, PARP4, PATZ1, PCDHA1, PCDHA10, PCDHA11, PCDHA12, PCDHA13, PCDHA2, PCDHA3, PCDHA4, PCDHA5, PCDHA6, PCDHA7, PCDHA8, PCDHA9, PCDHAC1, PCDHAC2, PCF11, PCYOX1L, PDCD11, PDCD2, PDCD5, PDCD6,
PDE4DIP, PDGFA, PDSS1, PDZK1, PDZRN3, PELO, PEX1, PEX11B, PHF11, PHOSPHO2-KLHL23, PHTF1, PIK3R1, PLAA, PLSCR1, PNMA1, PNN, POGK, POGLUT2, POLG2, POLI, POLQ, POLR3B, POP1, POT1, PPP1R3D,
PRDM4, PRIM1, PRKX, PRKY, PRMT2, PRORP, PRR15L, PRR3, PSMA2, PSMG1, PSPH, PTK6, PTP4A2, PTPN3, PUS7L, PWP1, PYROXD1, RAB27A, RAB3GAP2, RAD54B, RALGAPB, RANBP2, RAP1GAP2, RBM15B, RBM25,
RDH14, RFX5, RHOBTB1, RHOT1, RIOX1, RIOX2, RLN2, RNF14, RPL10, RPL37A, RPP40, RPUSD2, RRP1B, RRS1, RSAD1, RWDD3, S100PBP, SAC3D1, SACS, SAMM50, SAXO6, SCO2, SEH1L, SEPHS2, SETX,
SIDT2, SLC24A1, SLC25A12, SLC33A1, SLC35E2A, SLC35E2B, SLC37A4, SLF2, SLK, SMAD1, SMIM8, SNORA70, SNORD14C, SNORD14D, SOCS2, SPATA7, SPC25, SPDEF, SQLE, SRGAP2, SRGAP2D, SRP72, SRSF10, SRSF3, SRSF7,
STARD7, STK10, STN1, SUB1, SUOX, SURF2, SYNCRIP, TAF11, TASOR, TBC1D16, TBC1D22A, TBC1D2B, TBC1D30, TBC1D31, TBCCD1, TBL1X, TCEA2, TDRD3, TDRD7, TFB1M, TGFBRAP1, THAP4, THAP7, THYN1, TIA1,
TMA16, TMCC1, TMEM177, TMX2-CTNND1, TNFRSF21, TRAK2, TRAPPC11, TRAPPC12, TRIM16, TRIM27, TRMT1L, TRMT2B, TRMT61B, TSEN2, TSR3, TSSK2, TTC4, U2SURP, UBL4A, UBR2, UCHL5, UFL1, USP15, USP9X, VANGL1,
VAV3, VEZF1, VIPAS39, VPS33B, WDR3, WDR37, WDR5B, WDR74, XBP1, XPA, ZBED8, ZBTB24, ZBTB3, ZC3H14, ZC3H4, ZCCHC2, ZIC1, ZMYM3, ZMYND8, ZNF184, ZNF23, ZNF239, ZNF248, ZNF277, ZNF302,
ZNF318, ZNF32, ZNF354A, ZNF500, ZNF587B, ZNF623, ZNF839, ZSCAN16, ZSCAN32, ZW10, ZXDC

Up in MCF7 cells (246):
ACVR2A, ADM, AKAP8L, AKAP9, AKIRIN1, AMD1, AMOTL2, ASXL2, ATF3, ATF7IP, ATP6V1G2-DDX39B, ATXN2, AVPI1, BAZ2A, BCL6, BRD4, BRWD1, BTG1, CCDC186, CCN1, CCN2, CCNG2, CCNL1, CCNL2, CCNT2,
CD55, CDKN2AIP, CGGBP1, CHTOP, CLDN1, CLK1, CLK3, CLK4, COQ10B, CTDSP2, CTTN, CYP1A1, CYP1B1, DAPK3, DCP1A, DDIT3, DDX39B, DLX2, DNAJB9, DUSP1, DUSP4, DUSP8, EDN1, EED, EFNA1,
EFNB2, EGR1, EGR2, EIF1, ELF3, ENSA, EPHA2, EPHA4, ETNK1, FAM193A, FAM193B, FLCN, FOS, FOSL2, FOXJ3, GADD45B, GDF15, GOLGA4, GPRC5A, GRB7, H1-2, H1-3, H1-6, H2AC17, H2AC18,
H2AC19, H2AC25, H2AC4, H2AC7, H2AC8, H2BC10, H2BC21, H2BC4, H2BC6, H2BC7, H2BC8, H3C1, H3C10, H3C11, H3C12, H3C2, H3C3, H3C4, H3C6, H3C7, H3C8, H4C1, H4C11, H4C12, H4C13,
H4C14, H4C15, H4C16, H4C2, H4C3, H4C4, H4C5, H4C6, H4C8, H4C9, HBP1, HCFC2, HIC2, HNRNPD, HOXC13, HSF2, ID1, ID3, IER2, IER5, IFIT1, IKZF5, IL6, IP6K2, ITCH,
JUN, JUNB, KAT6A, KDM3A, KDM6A, KLF10, KLF5, KLF6, KLHL20, KLHL24, KMT2A, KPNA4, LAMTOR3, LDLR, LINS1, LRIG2, MAFF, MAFG, MCL1, MIR612, MIR637, MOK, MORC3, MSL2, N4BP2L2,
NACA, NCALD, NEAT1, NFAT5, NFKBIA, NFYA, NR2C2, NR4A1, NR4A2, NUP58, OGA, OSER1, OVOL2, PCBP2, PI4K2A, PILRB, PLAGL2, PNRC1, POFUT2, POU2F1, PPP1R15A, PRDM10, PRSS22, PSPC1, PUM1,
RARG, RASSF1, RBM14-RBM4, RBM15, RBM4, RBM48, RBM5, REL, RGPD3, RGPD4, RGPD5, RGPD6, RGPD8, RGS16, RHBDF1, RHOBTB3, RIT1, RSF1, RSRC2, RYBP, SAT1, SEC24A, SERTAD3, SFPQ, SGPP1,
SIK1, SKIL, SLC19A2, SLC38A2, SNIP1, SNORD84, SOX4, STRN3, STX3, SUN1, SWAP70, TBC1D15, TCF25, TENT5A, TGFB2, THAP1, TIPARP, TNFRSF10B, TOB2, TRA2A, TSC22D2, TUFT1, TXNIP, TXNL4B, UBAP1,
UBE2H, UBXN7, VPS11, WAC, WEE1, YAF2, YPEL5, YRDC, YTHDC1, ZBTB11, ZBTB40, ZBTB43, ZFP36, ZMYM2, ZMYM5, ZNF143, ZNF292, ZNF335, ZNF430, ZNF654, ZNF764

Down in PC3 cells (144):
AGGF1, ANGEL2, ANKRA2, ANKRD36B, ANKRD46, ASB13, ATMIN, BBX, BHLHE40, BHLHE41, C2orf68, C6orf120, C7orf25, CAMSAP1, CAPN2, CBR3, CCDC51, CCNE2, CDC7, CDKN2C, CTC-338M12.4, DAB2, DNAAF2, DNAJA3, DSCC1,
DUSP6, DUSP7, DYNC2LI1, ELOA, ENTPD1-AS1, F8A1, F8A2, F8A3, FADD, FANCF, FANCL, FBXW2, FPGT, FUT4, G0S2, GEMIN2, GEMIN4, GEMIN6, GOLGA5, GSPT2, H3-3A, H3-3B, HEY1, HHEX, HILPDA,
HK2, HMGA2, HOXA11, HPF1, IFIT5, ISG20, ITPKB, JRKL, KIAA0485, KLF11, KRCC1, LINC00339, LINC00342, LPAR6, LRRC8D, MAN1A2, METTL13, METTL3, MIA3, MID1, MIR4738, MKKS, MREG, MRPL58, MRPS30,
MRS2, MSH6, MTCL2, MTMR4, NMI, NNMT, NT5C1B-RDH14, OSBPL3, OSGIN2, OXSM, PAAF1, PALB2, PCMTD2, PCYOX1L, PDCD2, PIK3R4, PKM, PNMA1, POGK, POP1, PPARG, PPP1R3D, PSMA2, RABIF, RBM15B,
RDH14, RFC4, RHOBTB1, RIN2, RIOX1, RPP40, RSAD1, RUFY2, S100PBP, SACS, SCO2, SEPHS2, SHFL, SHROOM2, SIPA1L1, SLC33A1, SLF2, SOX9, SPRY4, SYNM, TASOR, TCEA2, TFB1M, THAP10, THYN1,
TIA1, TNFAIP8, TRAK2, TRIB2, TXNDC9, TYW2, WDR5B, WNT5A, WT1, ZBED8, ZBTB14, ZC3HAV1, ZFP64, ZNF177, ZNF239, ZNF318, ZNF32, ZNF365, ZNF559-ZNF177

Up in PC3 cells (416):
AMOTL2 RYBP DEPDC1 H1-3 RUNX1 H3C7 NCOA3 PPP4R3B PSME4 H2BC7 CTDSP2 BAMBI ZNF592 UGCG SOCS1 CLK1 TOB2 ZBTB40 TNFRSF10B KLF4 KIFC1 H4C3 CYP1A1 BAIAP2 GOLGA4
POU2F1 SRSF5 STC2 H2BC5 NUP98 CXCL2 HNRNPH3 H3C2 FLCN TPP1 VCPKMT KDM5B GDF15 ETNK1 ZFP36 YTHDC1 SFPQ SRSF7 ZEB1 NR3C1 AKAP10 ELL2 SENP5 DDIT3 GPR87
ZNF394 CREB5 MAP3K9 IER5 PDE1C NFYB DLC1 CCNL1 RND3 BRD2 RBM15 H2BC4 NFAT5 TENT5C ARIH1 ETS2 RASSF1 ZNF764 GPRC5A H3C8 CLK4 TRA2A HAUS3 CCN2 IL6
H4C8 ZNF625-ZNF20 FAM193A PSPC1 RSF1 PTPN21 NR1D1 ATP6V1G2-DDX39B KLF10 H3C4 YY1AP1 KPNA6 ARL14 BTG1 ZNF609 GADD45B KIF18A SLC30A1 TMEM156 NCALD HRH1 KLHL20 FOS HYMAI MED1
NR2C2 RAB30 H2AC25 H1-6 LINC00597 ACVR2A ANKRD12 ZNF335 H4C16 SCN8A ELF3 DNAJB4 SQSTM1 PIP5K1A GPATCH3 ATF4 NFKBIE AFTPH INSIG1 TAF1A H4C1 MED13L IFRD1 H2AC7 KLF6
NFYA TSC22D1 ZMYM2 AP5Z1 HNRNPD MAP3K14 HBEGF ZBTB10 GPATCH8 NIPBL NEDD9 SGK1 PPFIBP1 SNIP1 YRDC ELF1 CTTN TIPARP THAP1 UBXN7 IRS2 RBM5 PCBP2 SLC39A9 H4C5
C21orf91 AKIP1 LOC100506403 IL33R IKZF5 CYTH3 SRSF6 ATP2B1 TRA2B ING3 RIOK3 SAR1A ZNF586 KLF2 MIR612 TSPYL2 SFT2D3 RNF103 FAF2 H4C15 KMO BACH1 JUN TEX14 ZMYM5
SLC4A7 RSRP1 MAFG TBC1D15 H4C9 RBM48 FAM53C H2AC18 JUNB ARFGEF2 H3C12 PAWR STK17B ATF2 TNFSF9 PUM1 NUAK2 STRN3 PNRC1 EDN1 WDR33 HIC2 EGR1 GPR176 ZNF8
SIK3 PDP1 RNMT C3orf52 H2BC21 CCNT2 H4C11 CDKN2AIP LOC401317 ITCH PER1 SNORD84 EFNA1 HMGCS1 KLF5 TEAD1 MAFF AREG FNBP1 H2AC4 H3C10 PTHLH NFIL3 ATAD2B SERTAD3
ZNF20 ZNF136 CYTH2 IL6R H2BC8 IP6K2 H3C1 MITF SPATA2 H1-10 TSC22D2 SNAI2 BLZF1 NR1D2 SART3 DTNA CLCF1 RIT1 GADD45A MIR4656 H4C13 CCNT1 PEX13 THRA PPP1R10
JUND CITED2 CWC25 KCNJ2 PMAIP1 STYK1 IER3 ZNF292 ATF3 GGA2 TOGARAM1 DDX39B PIM1 H2BC10 SLC19A2 EFNB2 BDNF SLC38A7 GEM NFKBIA PTBP2 KLHL24 RLF PLAGL2 ABL2
SIK1 UAP1L1 ABTB2 ATF7IP OGT PPP1R15A MCL1 SIRT1 INHBA VCPIP1 AKAP9 PTGS2 ZFHX4 INTS6 ATXN7 ZNF350 ATXN2 MED6 H3C3 ZNF281 FOSL2 FOXO3 CENPC LDLR SNX16
CD55 KMT2A RSRC2 H4C12 SRSF10 THUMPD2 CDKN1A AKAP13 PRKAB2 AKIRIN1 STX3 ZBTB43 SLC3A2 ID3 ADPRM ADNP2 ARHGEF12 JMJD1C REL RBM4 DUSP10 OGA GTF2B NEU1 AP1G1
RHOB PELI1 KAT6A H2AC19 NEAT1 H4C2 BOLA1 H4C14 H2AC8 NEDD4L RBM39 ZNF134 CLCN6 FAM110B ZNF35 TXNIP ADAMTS1 H2BC6 WAC MTMR3 ZCCHC8 PHACTR4 DLX2 LRIG2 CTH
ARID4B UVRAG NXF1 ADM MYLIP CCN1 SNAPC1 SPRY2 NR4A2 H1-4 H3C11 THBS1 LOC101060181 ARID4A H3C6 BIRC3 CEP350 NFKB2 H4C4 EXT1 TNFAIP3 CYP1B1 FCMR NUSAP1 AKAP8L
CLDN1 CEP152 PPM1D RIF1 WASHC4 PLK2 CDCA8 NFKB1 NUP58 SNRK EGF SMAD7 TGFB2 LAMTOR3 DYRK3 YOD1 FOXO3B CHTOP WSB1 GLIPR1 ARC KDM6A HNRNPA1 NR4A1 ZNF44
H4C6 WEE1 MTF2 TUFT1 SAT1 SCAF8 CYLD ENSA BRAP CXCL8 ZNF654 H2AC17 DUSP1 ARID5B CD83 RRAGC
